Organism: Homo sapiens
Source: Harmonizome dataset LINCS L1000 CMAP Signatures of Differentially Expressed Genes for Small Molecules
Set type: small molecule perturbation
Association: gene-small molecule associations by differential expression of gene following small molecule perturbation
Measurement: gene expression by L1000 assay

Increased expression (9):
FST, MZB1, DPP4, JCHAIN, PDGFRA, 1060P11.3, EPB41L3, VCAN, MDFIC

Decreased expression (7):
- MACF1 (microtubule actin crosslinking factor 1)
- NAMPT (nicotinamide phosphoribosyltransferase)
- MAGEA12 (MAGE family member A12)
- GPNMB (glycoprotein nmb)
- CNPY3 (canopy FGF signaling regulator 3)
- S100P (S100 calcium binding protein P)
- IGF2BP3 (insulin like growth factor 2 mRNA binding protein 3)

Gene set: BRD-A64092382_-666_MCF7_6.0_h_10.0_um
